Genes Up-Regulated In HD Grade 2 Markers In Human Caudate Nucleus (HG-U133A) GSE3790
Mus musculus, Enrichr library HDSigDB Mouse 2021

Study: GSE3790
Set type: gene signatures collected for Huntington's disease research
Resource: https://www.hdinhd.org/

Genes (630):
Abca1, Abl1, Ablim1, Acacb, Acadvl, Ackr3, Adamts1, Adamtsl3, Adcy2, Add3, Adgra3, Adipor2, Aebp1, Aff1, Agbl2, Agt, Ahcyl1, Ahnak, Ahnak2, Ak1, Aldh1l1, Aldh4a1, Aldh6a1, Amotl2, Angpt1,
Angptl4, Ankhd1, Anp32b, Anxa1, Anxa2, Anxa5, Aplnr, Apold1, Aqp1, Aqp4, Arhgap29, Arhgap5, Arhgef10, Arhgef40, Arhgef6, Ascl1, Atf3, Atp1a2, Atp2b4, Atp8b1, Azgp1, Bag3, Baiap3, Banp, Bard1,
Baz2b, Bbox1, Bbx, Bcas1, Bcl2, Bcl6, Bdh2, Bgn, Bhlhe41, Bmp7, Btg1, C1qa, C1qb, C3, C4b, Calcoco2, Cald1, Camk2g, Capn2, Capn3, Casc3, Cast, Cav1, Cavin1, Cbfb,
Ccl2, Ccn1, Ccp110, Cd14, Cd163, Cd164, Cd44, Cd63, Cd74, Cd81, Cdc14b, Cdc42ep4, Cdh19, Cdip1, Cdk18, Cdk19, Cdk2ap1rt, Cdkn1c, Cebpd, Cep350, Cers1, Cetn3, Chd7, Chst3, Chsy1,
Cib1, Ckap4, Cldn5, Clic1, Clic4, Clip2, Clk1, Clmn, Clu, Cmtm6, Cnot2, Col4a5, Col6a2, Cotl1, Cp, Cpne3, Creb3l2, Crlf1, Cryab, Csgalnact1, Csrp1, Csrp2, Ctbp2, Ctdsp2, Ctsh,
Cxcl12, Cxcr4, Daam1, Daam2, Dag1, Dbi, Dbt, Ddah1, Ddah2, Ddit4, Ddr1, Ddr2, Ddx17, Ddx39a, Ddx3x, Ddx3y, Depp1, Dera, Dicer1, Dlec1, Dlg5, Dnajb1, Dnajb2, Dnajb6, Dnali1,
Dpy19l4, Dpysl3, Dse, Dtna, Dusp1, Dync1li2, Echdc2, Ecm2, Eef1d, Efemp1, Efhc1, Efhd1, Efna1, Egfr, Eif4ebp3, Emp1, Emp3, Emx2, Enah, Ephx1, Eps8, Erbb2, Erbin, Erlin2, Ezr,
Fabp5, Fads1, Fam107a, Fam13a, Fat1, Fchsd2, Fdft1, Fermt2, Fgf1, Fgf2, Fgfr1, Fgfr3, Flna, Fnbp1, Fndc3b, Fos, Foxn3, Fryl, Fstl1, Fubp3, Fxr1, Fxyd1, Fyn, Fzd5, Fzd8,
G3bp1, Gab2, Gadd45b, Garem1, Garre1, Gatm, Gbp2b, Gdf1, Gem, Gfap, Gja1, Gmnn, Gmpr, Gnai3, Gng12, Gns, Golim4, Golm1, Gpc4, Gpr17, Gramd1c, Gsn, H2ac19, H2aj, Hbp1,
Hcls1, Hdac1, Heg1, Heph, Herc6, Hif3a, Hip1r, Hipk1, Hipk2, Hmbox1, Hmg20b, Hmgb2, Hnmt, Homer3, Hsd17b7, Hsdl2, Hspa1a, Hspa1b, Hspa2, Hspb1, Hspb8, Icam2, Id1, Id2, Id3,
Id4, Ier5, Ifitm1, Ifitm2, Ifngr1, Ifrd1, Igf1r, Igfbp3, Igfbp5, Igfbp7, Igsf1, Il13ra1, Il17rb, Il6st, Inhbb, Insr, Iqcg, Iqgap1, Irf2, Irs2, Itga6, Itga7, Itgb1, Itgb4, Itgb8,
Itpkb, Itprid2, Itsn1, Jmjd6, Jun, Kank1, Kank2, Kcnn2, Kdm3a, Kdm5a, Kif13b, Klc1, Klf10, Klf2, Klf4, Klf6, Klhl21, Lamb2, Lamp1, Lamp2, Laptm4a, Laptm5, Larp7-ps, Lbr, Lcat,
Ldlr, Lef1, Lgals1, Lgals3, Lgr4, Lhx2, Limk2, Lmod1, Lpar1, Lpp, Lrig1, Lrp10, Lrp2bp, Lrp4, Lrrc1, Lrrfip1, Lsm14a, Ltbp1, Ltbp3, Ltf, Macf1, Mafb, Maff, Man2a1, Maob,
Map4, Map4k4, Map4k5, Mapre1, Marchf3, Marchf8, Mast4, Mat2a, Matn2, Max, Mbp, Mcl1, Mcm5, Mcm7, Mcur1, Mdfic, Micall2, Mid1ip1, Mknk2, Mlc1, Mns1, Mobp, Mpdz, Msn, Mthfd2,
Mxi1, Mybpc1, Mylk, Myo10, Myo6, Myot, Myrf, Myzap, N4bp2l2, Nab1, Nacc2, Nasp, Nav2, Nde1, Ndrg1, Neat1, Nebl, Necap2, Nek7, Nfasc, Nfatc1, Nfib, Nfkbia, Nmt1, Notch1,
Notch2, Npas3, Npc1, Npc2, Npl, Nr2f1, Nr2f2, Nt5dc2, Ntrk2, Nupr1, Nxt2, Ofd1, Osbpl11, Osbpl1a, P2rx7, P4ha2, Pacs2, Pacsin2, Paics, Paip2b, Pak2, Palld, Papola, Papolb, Papss2,
Paqr6, Pard3, Parp12, Pax6, Pbxip1, Pcdh9, Pde4dip, Pdlim1, Pdlim2, Pdlim4, Pdlim5, Pecam1, Pfkfb3, Phactr2, Phf11c, Phgdh, Phlpp1, Pidd1, Piezo2, Pkn2, Pla1a, Plaat3, Plce1, Plekhb1, Plin1,
Plod2, Plp2, Plpp1, Plpp3, Plscr1, Plscr4, Pltp, Plxnb1, Plxnb2, Pmp2, Pnisr, Polr2m, Pon2, Pou3f2, Ppfia1, Prcp, Prdx6, Prkd3, Prkx, Prodh, Prpf40a, Prr11, Psrc1, Ptbp1, Ptch1,
Ptma, Ptp4a2, Ptprc, Ptprk, Pttg1ip, Pxdc1, Rab13, Rab29, Rab31, Ralgds, Rapgef3, Rarres2, Rasl12, Rbm6, Rbpj, Rdx, Recql, Rftn1, Rgs1, Rhobtb3, Rhoc, Rin2, Rnase4, Rnf114, Rnf19a,
Ro60, Rock1, Rreb1, Rxra, Ryr1, S100a11, S100a6, S100b, Safb2, Sall1, Sap30bp, Sash1, Satb2, Scin, Sdc4, Selenbp1, Selenop, Sema6a, Septin10, Septin4, Septin8, Serbp1, Serping1, Sf1, Sgk1,
Sgpl1, Sh3bp4, Shc1, Shtn1, Slc14a1, Slc1a3, Slc27a6, Slc39a14, Slc44a1, Slc5a3, Slc7a11, Slc7a5, Slco3a1, Slco4a1, Smc1a, Snap23, Snx6, Snx7, Sord, Sorl1, Sox2, Sox5, Sox9, Spag1, Spag6l,
Spag9, Sparc, Spen, Srebf1, Srpx, Srrm2, Sspn, St13, St18, Stag2, Stk3, Stom, Ston1, Sulf1, Swap70, Sync, Syncrip, Syne3, Synj2, Synm, Syt17, Tagln, Tagln2, Tasor, Tax1bp3,
Tceal9, Tcf12, Tcf4, Tcf7l2, Tecpr2, Tfeb, Tgfbr3, Tgif1, Tial1, Timp1, Tjp2, Tmbim1, Tmem123, Tmem144, Tmem176b, Tmem255a, Tmem47, Tmem63a, Tmx1, Tnc, Tnfrsf1a, Tnpo1, Tns1, Tns2, Tns3,
Tob1, Tob2, Tppp3, Tpst1, Tpst2, Tra2a, Trak1, Tram1, Tril, Trip6, Trpm3, Trps1, Tspan6, Tspo, Tst, Tulp3, Txnip, Tyrobp, Ubxn7, Unc119b, Ung, Uri1, Usp47, Vamp3, Vcam1,
Vcan, Vezf1, Vgll4, Vim, Vopp1, Vsig4, Vwf, Wasf2, Wdr6, Wls, Wnk1, Wsb1, Wwox, Wwtr1, Yap1, Ybx3, Yes1, Ythdc1, Zbbx, Zbtb16, Zbtb20, Zc3h7b, Zc3hav1, Zcchc24, Zdhhc11,
Zeb2, Zfp36l1, Zfp36l2, Zhx2, Zhx3
